# BRD-A19500257_geldanamycin_WSUDLCL2_6.0_h_10.0_um

Organism: Homo sapiens
Source: Harmonizome dataset LINCS L1000 CMAP Signatures of Differentially Expressed Genes for Small Molecules
Set type: small molecule perturbation
Association: gene-small molecule associations by differential expression of gene following small molecule perturbation
Measurement: gene expression by L1000 assay

Increased expression (77):
SFTPA2, SERPINB13, FGG, LTF, IGLV1-40, RAI14, SHC1, AKR1B1, CRABP1, AKR1C1, MALL, IGL, TSC22D3, GALNT1, IGKV3-20, DNAJB1, CSRP1, 1060P11.3, TFPI, PIR, SNRPB, SLC27A3, KRT4, TPSAB1, CLU,
AKR1B10, AKR1C2, IGHD, ALDH1A1, NPR3, IGKV1-5, CDKN1B, IGKC, GZMK, ALDH2, SCGB1A1, ARL6IP1, TNPO1, FMO3, CXCL13, ANK3, AKR1C3, GUSBP11, JCHAIN, KRT13, G6PD, IGHM, IGF2BP3, CD59, CSRP2,
TP53I3, HMOX1, SOD1, H1-2, PSMD10, IGLJ3, DIO2, STAT4, IGLL3P, CA12, CAPN6, SFTPC, SFTPB, SFTPD, IGFBP4, MDK, PPDPF, CREB3L2, IGLV2-23, ATP9A, MT1E, PPP1R3C, ABCG1, IGKV4-1, NYNRIN,
HSPB1, MLLT11

Decreased expression (74):
ABLIM1, AP1S2, ARL4A, ATP2B1, BNIP3, CD36, CDH11, CHIC2, COL11A1, COL1A1, CPB1, CPE, CXCL8, DACH1, DCN, DDX21, DPYSL3, DUSP6, EIF2S3, F3, FILIP1L, GALNT6, GFAP, GNL3, GOLGA8B,
GPM6A, GRAMD2B, ID4, INHBA, KLF4, LONP2, LRRC15, MARCKSL1, MFAP5, MUC16, MXRA5, MYB, MYC, PCSK1, PELI1, PHLDA2, PIP, PLAT, PNP, POLR1C, PTPN11, QPCT, RAB32, RGCC, RGS10,
RRP12, RUNX1, SCG5, SERPINE2, SERPINF1, SGK1, SLC39A6, SLC7A6, SPARC, SPINK2, SPON1, SPRED2, SULF1, TFPI2, THY1, TIMP1, TIPARP, TMEM158, TNFAIP3, TOX3, TRIM2, TXNDC9, UBL3, VCAN
